Gene set: AA-12-VW53_0.01uM
Species: Homo sapiens
Database: Harmonizome dataset NIBR DRUG-seq U2OS MoA Box Gene Expression Profiles
Description: Dose=0.01uM, (S)-4-(2,4-Difluoro-5-(pyrimidin-5-yl)phenyl)-4-methyl-5,6-dihydro-4H-1,3-thiazin-2-amine, BACE1 gene inhibitor targeting BACE1 (Novartis, 44251605)
Link: https://pubchem.ncbi.nlm.nih.gov/compound/44251605
Set type: drug perturbation
Association: gene-drug perturbation associations by differential expression of gene following drug perturbation
Measurement: gene expression by RNA-seq

Increased expression (164):
LGALS1, UBC, RPL36, RPL35, C19orf33, RPL30, RPS19, RPL18A, RPS3, NDUFB11, RPL28, RPS5, RPS27, FAU, ELOB, S100A6, PTRHD1, RPL8, TIMM10, RPS15, NME1-NME2, UXT, UQCR11, PSMA7, MRPL41,
NDUFAF8, RPS14, C12orf57, S100A9, UPP1, RPS16, RPL13A, NDUFA11, RPS26, RPS18, MZT2B, UBA52, LAGE3, NDUFS6, NDUFB7, RPS9, GUK1, NNMT, RPS10, TIMM8B, SSR4, COX8A, COX5B, CISD3, SMDT1,
ATP5MF, MRPL14, DDTL, PITX1, RPL37A, PHPT1, BLVRB, MRPL52, BOLA2B, NDUFA3, RPL18, TMEM258, NENF, NDUFA2, CORO7-PAM16, CHCHD5, RPL15, CENPX, LAMTOR4, MRPL13, PSMB6, NDUFB9, LSM7, RPP21, DPM3,
NME1, GPX1, ECI1, ZNHIT1, ATP5F1A, BLOC1S1, TPM2, MRPL21, OAZ1, NDUFS7, PSMC3, FAHD2A, RPL10A, FTL, ZNRD2, FES, S100A11, RPS7, SELENOM, RNF181, RPL19, AP1M2, MTLN, MZT2A, NDUFA13,
SIVA1, PPDPF, TSTD1, MYDGF, DGCR6L, NDUFB8, GADD45GIP1, NHP2, NDUFS8, SELENOW, CHCHD2, MICOS13, ETFB, SNU13, C1orf122, PRDX5, IFI27L2, EDF1, COX4I1, GPX4, SSNA1, PSMD6, S100A2, CCDC142, SNRPD2,
RPL5, PAFAH1B3, GSTP1, PSMB3, NBEAL1, FAM234A, ZNF593, HMGA1, ATP5F1D, CST3, PFDN5, CUTA, AIMP2, RPSA, EIF3K, TIMM13, OCIAD2, IFITM3, TMEM205, LGALS3, VEGFB, EIF4EBP1, NUDT8, METRN, GPS2,
METTL26, POLR2F, CAMK1G, RPS11, MRPS21, UQCC2, NAA10, FIBCD1, ZNF749, TMEM219, EGFL7, WASHC3, RUVBL2, SDC4

Decreased expression (22):
- NFKBIA (NFKB inhibitor alpha)
- FMR1 (fragile X messenger ribonucleoprotein 1)
- THRAP3 (thyroid hormone receptor associated protein 3)
- RIMKLB (ribosomal modification protein rimK like family member B)
- SRGAP2C (SLIT-ROBO Rho GTPase activating protein 2C)
- SIAH1 (siah E3 ubiquitin protein ligase 1)
- CROT (carnitine O-octanoyltransferase)
- MSANTD4 (Myb/SANT DNA binding domain containing 4 with coiled-coils)
- SMARCA1 (SNF2 related chromatin remodeling ATPase 1)
- SRSF2 (serine and arginine rich splicing factor 2)
- ZNF500 (zinc finger protein 500)
- PEPD (peptidase D)
- PRKAA1 (protein kinase AMP-activated catalytic subunit alpha 1)
- VMP1 (vacuole membrane protein 1)
- PSMD14 (proteasome 26S subunit, non-ATPase 14)
- SF3A1 (splicing factor 3a subunit 1)
- COASY (Coenzyme A synthase)
- KLF10 (KLF transcription factor 10)
- CKAP2 (cytoskeleton associated protein 2)
- ULBP2 (UL16 binding protein 2)
- SDCBP (syndecan binding protein)
- HNRNPDL (heterogeneous nuclear ribonucleoprotein D like)
